Organism: Homo sapiens
Source: ChEA3 benchmark signatures
Content: genes that go down after a single transcription factor is knocked out, knocked down or overexpressed (GEO study)

Genes (253):
HCG4, H2AC20, ANG, HSBP1, MRPL41, STING1, E2F8, SLTM, TFDP1, OSGEPL1, SCP2, CARMIL1, CERKL, TLE5, BAX, EFCAB14, SMC1A, HNRNPA1P33, TSPAN33, MAGEF1, SNORA73B, POP7, IKZF2, SLC44A1, WIPI1,
DHX33, PRMT1, MNS1, NIBAN2, KCNMB1, GPR15, LIN52, HP1BP3, KIF22, PSAT1, SMAD5, MTA2, TENT5C, SLC35A5, PPIB, TMSB15B, SCO2, INHBE, PSMC4, ZNF32, BMP2, FLOT1, H2AC6, PREB, TIMMDC1,
KLF2, ANGPTL6, TPT1, SIX5, CCDC69, TPI1, S100A6, SLC2A5, TTC32, TPX2, CPXM1, RRBP1, CETP, MGST1, FAT1, SNHG6, SKP2, TOP2A, VAMP8, SNORA24, RAB8B, CTSC, HMMR, PLPP5, CENPV,
SNX5, VMP1, ZW10, PFN2, GRHPR, CRTAP, PNISR, NPIPB5, CDKN3, ID3, CXXC1, CASP6, MRPS25, HNRNPA1, SNRNP40, YWHAE, GINS2, DDIT3, CACYBP, CYC1, ENPP2, TNFRSF19, ZMYND11, RNF19A, LIPT1,
WFDC2, MRPS24, KCNN3, PRPF3, NDUFB6, SEM1, VPS13C, BHLHE40, LBR, GAMT, TMEM167A, RPL34, LSM12, CLCC1, CFDP1, COQ5, HADH, UTP11, PLIN2, DEAF1, GOLGA8B, STAM, DDX55, LY86, SDHA,
MELK, SLC25A4, RAD17, TYMS, STRN3, TMED10, ATP2A2, TIMD4, CIAO2B, DCAKD, CLIC6, FAIM, ADCY6, PYCR1, LRPAP1, RPRD1A, HNRNPA3, NUP107, MLST8, EBF1, ASPM, ADAM9, DPM1, CA2, SLC39A9,
XIST, MT1X, MZB1, CENPA, IMPA2, CBFB, TSC22D3, MRFAP1, PYCR2, KIF15, MIR1228, TOB1, EIF4G3, LPAR6, DACT1, MAP3K7CL, HYCC2, GALT, S100A4, TSPO, NME4, IL17RB, OSTCP2, SMC4, GSDMA,
ZNF691, TRIM38, ZNF503, DHX9, ANKRD49, NUCLEOLIN, MDM2, SNORA3B, DDIT4, NAB1, NUP62CL, RTL6, GSTT1, TXNDC5, MSX1, CCNC, PIMREG, XPOT, CEBPB, DDX56, AFF4, IQCB1, CLDND1, HSP90B1, SNORA12,
AKT1, SNHG1, SNORD100, AKR1B1, USF1, CD151, TXNIP, ANGEL2, NEUROG2, COPB1, PIGV, MUC13, SERP1, PPID, CD320, ATF5, MON2, ANAPC7, CMBL, PQBP1, YWHAB, RPL6, TMEM59, KCTD20, KIF2C,
ERLEC1, APOBEC3B, GNL3, EWSR1, EIF3J-DT, ZFP36L2, EIF4H, PTGES3L-AARSD1, KRTCAP2, NDUFAF2, GSR, RCC1, TYMSOS, VOPP1, ITGA4, KIF14, MATR3, UBE2T, THEM6, IMPDH2, MRPL40, IDH2, IL12A, SNHG10, ADAMTS4,
CALML4, JMJD1C, MORF4L2

Experiment: NFKB2 KD HUMAN GSE50588 CREEDSID GENE 2806 DOWN
